Organism: Homo sapiens
Source: Harmonizome dataset Tahoe Therapeutics Tahoe 100M Perturbation Atlas
Set type: drug perturbation
Association: gene-drug perturbation associations by differential expression of gene following drug perturbation
Measurement: gene expression by RNA-seq

Increased expression (100):
- PTMA (prothymosin alpha)
- HSP90B1 (heat shock protein 90 beta family member 1)
- GOLGA4 (golgin A4)
- HSPA5 (heat shock protein family A (Hsp70) member 5)
- ERO1A (endoplasmic reticulum oxidoreductase 1 alpha)
- ADAM10 (ADAM metallopeptidase domain 10)
- VCL (vinculin)
- ZNF292 (zinc finger protein 292)
- PDE4B (phosphodiesterase 4B)
- NPM1 (nucleophosmin 1)
- TMSB4X (thymosin beta 4 X-linked)
- ITGB1 (integrin subunit beta 1)
- HSP90AB1 (heat shock protein 90 alpha family class B member 1)
- PGK1 (phosphoglycerate kinase 1)
- MINDY2 (MINDY lysine 48 deubiquitinase 2)
- NFAT5 (nuclear factor of activated T cells 5)
- DSCAM (DS cell adhesion molecule)
- EVI5 (ecotropic viral integration site 5)
- NAMPT (nicotinamide phosphoribosyltransferase)
- RBPJ (recombination signal binding protein for immunoglobulin kappa J region)
- RBM39 (RNA binding motif protein 39)
- NAP1L1 (nucleosome assembly protein 1 like 1)
- TXNIP (thioredoxin interacting protein)
- PPP2R2A (protein phosphatase 2 regulatory subunit Balpha)
- PABPC1 (poly(A) binding protein cytoplasmic 1)
- DLG1 (discs large MAGUK scaffold protein 1)
- KDM3A (lysine demethylase 3A)
- HSPD1 (heat shock protein family D (Hsp60) member 1)
- SET (SET nuclear proto-oncogene)
- KMT2E (lysine methyltransferase 2E (inactive))
- ZEB1 (zinc finger E-box binding homeobox 1)
- WSB1 (WD repeat and SOCS box containing 1)
- INPP4B (inositol polyphosphate-4-phosphatase type II B)
- OGA (O-GlcNAcase)
- XPO1 (exportin 1)
- SCD (stearoyl-CoA desaturase)
- CAMTA1 (calmodulin binding transcription activator 1)
- CDC73 (cell division cycle 73)
- RPS2 (ribosomal protein S2)
- WAC (WW domain containing adaptor with coiled-coil)
- NUP58 (nucleoporin 58)
- RAB6A (RAB6A, member RAS oncogene family)
- EML4 (EMAP like 4)
- FLNB (filamin B)
- SSBP2 (single stranded DNA binding protein 2)
- RTN4 (reticulon 4)
- SYNCRIP (synaptotagmin binding cytoplasmic RNA interacting protein)
- CNOT6L (CCR4-NOT transcription complex subunit 6 like)
- RNF145 (ring finger protein 145)
- BIRC6 (baculoviral IAP repeat containing 6)
- CRIM1 (cysteine rich transmembrane BMP regulator 1)
- NCKAP1 (NCK associated protein 1)
- PNISR (PNN interacting serine and arginine rich protein)
- SMNDC1 (survival motor neuron domain containing 1)
- QKI (QKI, KH domain containing RNA binding)
- NBAS (NBAS subunit of NRZ tethering complex)
- P4HA1 (prolyl 4-hydroxylase subunit alpha 1)
- LPP (LIM domain containing preferred translocation partner in lipoma)
- PUM2 (pumilio RNA binding family member 2)
- MATR3 (matrin 3)
- LDHA (lactate dehydrogenase A)
- COG5 (component of oligomeric golgi complex 5)
- YME1L1 (YME1 like 1 ATPase)
- HNRNPU (heterogeneous nuclear ribonucleoprotein U)
- GARS1 (glycyl-tRNA synthetase 1)
- IBTK (inhibitor of Bruton tyrosine kinase)
- SETD5 (SET domain containing 5)
- HDAC9 (histone deacetylase 9)
- SPATS2L (spermatogenesis associated serine rich 2 like)
- NFIA (nuclear factor I A)
- UBA6 (ubiquitin like modifier activating enzyme 6)
- TGFBR3 (transforming growth factor beta receptor 3)
- JMJD1C (jumonji domain containing 1C)
- TMEM65 (transmembrane protein 65)
- EIF4A2 (eukaryotic translation initiation factor 4A2)
- ZMYM2 (zinc finger MYM-type containing 2)
- TJP1 (tight junction protein 1)
- TOP2B (DNA topoisomerase II beta)
- CALM2 (calmodulin 2)
- SBF2 (SET binding factor 2)
- TMEM41B (transmembrane protein 41B)
- TRPM7 (transient receptor potential cation channel subfamily M member 7)
- AHNAK (AHNAK nucleoprotein)
- UBR5 (ubiquitin protein ligase E3 component n-recognin 5)
- RBMS3 (RNA binding motif single stranded interacting protein 3)
- BRWD1 (bromodomain and WD repeat domain containing 1)
- RLF (RLF zinc finger)
- FAM13A (family with sequence similarity 13 member A)
- BNIP3L (BCL2 interacting protein 3 like)
- DNAJC5 (DnaJ heat shock protein family (Hsp40) member C5)
- PDIA3 (protein disulfide isomerase family A member 3)
- MXI1 (MAX interactor 1, dimerization protein)
- CSDE1 (cold shock domain containing E1)
- MKLN1 (muskelin 1)
- GPBP1 (GC-rich promoter binding protein 1)
- ELP2 (elongator acetyltransferase complex subunit 2)
- FXR1 (FMR1 autosomal homolog 1)
- VPS13A (vacuolar protein sorting 13 homolog A)
- RAD21 (RAD21 cohesin complex component)
- ZFAND3 (zinc finger AN1-type containing 3)

Decreased expression (100):
GAPDH, PDE4D, BMP10, GLI3, TMSB10, CITED2, ALDH1A2, ZMYND8, GSE1, GLI2, SHC1, CCND1, ENO2, PKM, EGFR, PHLDA1, NAV2, PRUNE2, RPS13, HEG1, INTS6, TUBB4B, IFI16, SPRY4, RPL35A,
ARHGAP25, FER1L6, MYO5C, TIAM2, PDE7B, PKP4, PRH1, CYB5B, BRD2, RPL38, ZNF438, PRG2, PFN1, RPL28, NFE2L2, TBCA, SLC7A1, RPS15, BICD1, ENTPD6, GNB1, GCLM, LENG8, RPS19, RPS23,
EEF2, RPLP1, PRDX2, GALNT10, CRPPA, LOC112694756, SP100, FBLN2, ACTG1, DUSP4, STAU2, RPS21, IFIT2, CEP112, RPS11, COMMD10, MTCL2, RPL13A, PRDX1, CALM1, UGGT2, RPL36, SH3TC2, RPL8, RPL23,
LRP10, S100A9, TAPBP, PHACTR2, APLF, NKD1, SEPTIN9, CMIP, PLSCR1, BSG, DHFR, IARS1, SSBP3, ACYP2, TUBA1B, WNK1, MLIP, CRK, RPS16, ATG7, YLPM1, LGALS12, IFITM3, RPL32, MYO9A

Set: Fostamatinib (disodium hexahydrate)_SNU-1
Fostamatinib (disodium hexahydrate) perturbation in SNU-1 cell line (Tahoe Therapeutics)
